# Tnfα-Stimulated Tsg-6 Marker Biological GSE109114 1

Organism: Mus musculus
Source: Enrichr library RNAseq Automatic GEO Signatures Mouse
Set type: genes differentially expressed between conditions of a GEO RNA-seq study

Up-regulated or higher (250):
Afap1l2 Cbr3 Col28a1 Rmnd1 Cebpa Fbxw18 Gm13394 Fbxo27 Htra3 Gm10240 Gstm2 Mmp23 Ptx3 Lims2 Hpgd AI467606 Dynlt1-ps1 H2-DMa Kng1 Gpx3 Gstk1 Igf2 Olfml3 Ms4a4d Cd24a
Kiss1r Sfrp2 Myl9 Pde1b Pdgfrl Hacd4 Gm5900 Lgr5 Dkk3 Pdk4 Slc44a3 Map7d3 Dhrs3 Sp7 Plce1 Rpl3-ps1 Atoh8 Nagk Atl1 Tnfrsf21 Selenop Smpdl3a Esm1 Fstl3 Rps18-ps5
Postn Trpv2 H2af-ps2 Sorbs1 Cxcl12 Ggt5 Pcdhb15 Fam20a Bcar3 Rps4l Gstm4 Tcp11l2 Plxdc2 Parm1 Tle6 Angpt1 Mark1 Mgam Fes Rps2-ps10 Pdlim1 Gca Psma8 Msrb3 Arhgdib
Itih2 RP24-78F23.1 B4galt4 Hp Tpm3-rs7 Gm7809 Synpo2 Acta2 Prkag3 Cd74 Dpep1 Slc16a4 Plin1 Niban1 Styxl2 Lipo3 Ctsf Eno1b Gm9625 Six1 Cyp4v3 Enpp4 Npr3 Ucp2 Fah
Matn4 Gria3 Onecut2 Adam23 Ebf2 Gatb Slc43a3 Naalad2 Casp1 Aldh6a1 Ppihl Cdkl1 Ldhb Rtn4rl2 Gprin3 Lpl C1qtnf5 Adh7 Idh1 Angpt4 Hcls1 Ebpl Rasl11a Podnl1 Rnf144a
Pkhd1 Snai2 Gm15459 Tceal1 Lyz2 Mtarc1 Ap1g2 Ifngr1 Gm7889 Rbm45 Mfap5 Ccdc80 Cd83 Hsd11b1 Slc22a3 Tmlhe Bmx Rgs4 Cfap20dc Gm4875 Adamts2 Cnrip1 Bicc1 Creb3l1 Itih5
Irak3 Tsc22d3 Actg2 Enpp3 Gm15772 Prxl2b Wdr93 Ndn Calhm5 Kng2 Hnmt Pawr Bid G0s2 Slc22a1 Unc93b1 Rgcc Plac9 Igfbp7 Ctsk F3 Ptgr2 Nr1h3 Ggt7 Rspo2
Ostm1 Phldb2 Kitl Aplp1 Aldh3b1 Cdkn2b Frzb Enpp5 Cdk18 1500009L16Rik Crygs Slc52a3 Tlr6 Mgst1 Ebf1 Tmem47 Slc22a2 Tmem37 Il20ra Renbp Cfd Wnt4 Hmgcll1 Rftn1 Rnps1-ps
Susd2 Mustn1 Mylk Gm13370 Avpr1a Gas6 Serpinf1 Ccn5 Gstt1 Sfrp1 Siglecg Rps3a2 Dmrt2 Nkd2 Rbpms Gm9923 Epb41l4a Fabp4 Gm8730 Limch1 Smad6 Thnsl2 Acaa1b Rps18-ps6 Mamdc2
Cercam Tgfb2 Tagln C1ra Tdrp Basp1 Pltp Gm5855 Zfp474 Gm6166 Echdc1 Sdc1 Cys1 Hebp2 Galnt13 Fbln1 Il1rn Islr S1pr3 Izumo4 Dlx5 Gm3468 Id4 Rspo3 Akt2-ps

Down-regulated or lower (250):
A530084C06RIK, Abcc12, Acsbg1, Acsl6, Adcy2, Adgrg6, Adgrl3, Ahcy, Alcam, Ankrd10, Apobec3, Areg, Arhgap22, Arhgap6, Arl2bp, B3gnt3, Barx1, Bend7, Bhlhe22, Bmp2, Cadm2, Cap2, Capn6, Cav2, Ccdc68,
Ccnd1, Cd300lb, Cd34, Cd44, Cda, Chd9, Chrna1, Cldn34c1, Col11a1, Col4a6, Crabp1, Ctnnd2, Ctsc, Cwc22rt1, Cwc22rt2, Cwc22rt4, Cwc22rt5, Cwc22rt6, Cwc22rt7, Cyb561, Cytip, D030056L22Rik, Dcn, Ddx3y, Dkk2,
Dlgap1, Dmp1, Dph2, Dpys, Dpysl3, Dynap, Edil3, Ednrb, Eif2s3y, Elmod1, Epha7, Epop, Eps8, Ereg, Etv1, Fam110c, Fam181b, Fbn2, Fgf10, Fgf13, Fgl2, Foxg1, Foxq1, Gabrb2, Gap43,
Gas2, Gas7, Gbp4, Gbp8, Gbp9, Gch1, Gchfr, Gclc, Gcnt1, Gem, Gfra1, Gfra2, Gm10359, Gm11224, Gm12671, Gm13230, Gm13456, Gm14057, Gm43517, Gm5835, Gm6969, Gm8420, Gm8885, Gpr149, Gprc5a,
Grid1, Grik1, Gvin4, H2ac13, Hapln1, Has1, Hba-a1, Hba-a2, Hmga1, Hmx2, Hoxa11, Hoxb13, Hpse, Hs3st3b1, Hspa4l, Igsf9b, Il13ra1, Il1rl1, Il33, Isl1, Itga6, Itgb7, Itgbl1, Ivl, Kcnn4,
Kcnq5, Klf5, Klhl32, Klra4, Klra6, Krt18, Krt76, Lancl3, Lefty1, Lgi2, Lhx8, Lratd1, Lrrc8d, Lsp1, Fez1, Mapk6, Marchf11, Marcksl1, Mef2c, Miga1, Mmp10, Msln, Mycl, N4bp3, Ndc1,
Ndst3, Nefl, Nefm, Neto2, Ngef, Nt5e, Ntm, Osbpl3, Osbpl6, Osr2, P2ry2, Pcdh9, Pcna-ps2, Pde3b, Pde4b, Penk, Pgm2l1, Phgdh, Pi15, Pkp1, Pla2g7, Plat, Pls1, Pop1, Prelid3a,
Prss22, Ptchd1, Ptges, Ptgs2, Pthlh, Ptpn22, Rab27b, Ramp3, Rgmb, Rgs17, Rhbdl2, Rims2, Rnf183, Rpl15-ps2, Rpl15-ps6, Rps2, Rps24-ps3, Rps27a-ps3, Rtraf-ps, Sall1, Samd10, Samd12, Samt1, Samt1b, Scx,
Aig1, Sh3bgrl2, Shmt1, Sigirr, Sinhcaf, Slc16a14, Slc35f2, Slc38a1, Slc7a11, Slc9a2, Slco4a1, Slco5a1, Slitrk6, Sox2, Sox5, Sprr1a, Stc2, Svip, Syndig1, Syt7, Tbx20, Tbx5, Tcf7, Tenm3, Tgfbi,
Tiparp, Tle1, Tm4sf1, Tmem100, Tmem117, Tmem200a, Tnfrsf9, Tnfsf9, Tpd52, Traf1, Tril, Trim30d, Tspan11, Tspan15, U90926, Ubash3b, Ube2ql1, Uchl1, Unc13c, Upp1, Vav3, Vps37b, Wnt7b, Zfp773, Zic5

Study: GSE109114
